# Alteration Resident Wilms Tumor1 GSE110177 1

Organism: Mus musculus
Source: Enrichr library RNAseq Automatic GEO Signatures Mouse
Set type: genes differentially expressed between conditions of a GEO RNA-seq study

Up-regulated or higher (250):
Abcd2, Acadl, Acox1, Adam10, Adamts15, Adcyap1r1, Adipor2, Aebp1, Aldh1a2, Angpt1, Angptl7, Ankfy1, Ankrd12, Ankrd49, Arhgef12, Arl8b, Arrdc4, Ash1l, Bnc1, Atad2, Atl3, Auts2, Bace1, Bfar, Bicc1,
Birc5, Bmper, Bod1l, C1rl, C3, C4b, Casp12, Ccbe1, Ccnb1, Ccnb2, Cdk1, Cdk4, Cdk5rap2, Cdon, Cenpe, Cenpf, Cep83, Cfap36, Cfh, Cflar, Chst15, Ckap2l, Clmp, Clspn, Col15a1,
Col23a1, Colec12, Cp, Cpxm1, Crebrf, Csgalnact1, Cux1, Cxcl14, Cygb, Cyria, Dbf4, Diaph3, Dio3, Dnajb12, Dusp3, Dynlt3, Egln3, Eif2ak2, Emb, Enc1, Enpp1, Fam114a2, Fanci, Fgf2, Fzd1,
Gabpb2, Galk2, Gdf6, Gja5, Gle1, Glis3, Gpkow, Gpr88, Gxylt1, Hal, Hdac1-ps, Hip1, Hivep3, Hmmr, Hsd11b1, Hspd1, Ifi202b, Ifit1, Igf2bp2, Igfbp3, Igfbp4, Igsf10, Iigp1, Il17ra, Il1r1,
Il33, Il4ra, Il6st, Incenp, Inf2, Kcne4, Kif20a, Kif20b, Kif23, Kif26b, Kif2c, Kitl, Knstrn, Larp4b, Lgi2, Lgmn, Lig1, Lima1, Lnpep, Lpgat1, Lrrn4, Man1a2, Man2a1, Map3k7, Map4k4,
Mast4, Pcm1, Mcfd2, Mfap1b, Mgp, Mgst1, Mindy2, Mki67, Mme, Mmp3, Mmp8, Morf4l1, Mpzl2, Myo1c, Myo5b, Nampt, Ndc80, Ndrg1, Nek2, Nkd2, Nod1, Nras, Nsl1, Nt5e, Nudt4,
Nuf2, Olr1, Osmr, P4ha3, Pakap, Pcsk5, Pdgfra, Pdpn, Phyh, Pik3r1, Pla1a, Plce1, Plekho2, Plpp3, Plxna4, Plxnc1, Poglut3, Ppp1r3c, Prc1, Pkd2, Pura, Rad50, Ralbp1, Rasl11a, Rbm28,
Rgcc, Rnf213, Rpn2, Rrm1, Runx1, Sack1d, Scaf11, Selenop, Sem1, Sema5a, Serpina3k, Serpina3n, Sfrp1, Sh3kbp1, Gda, Slc38a10, Slc39a14, Slc44a1, Slc44a2, Slfn8, Slfn9, Slit3, Snai1, Snw1, Snx9,
Socs3, Socs5, Sod3, Xdh, Sparcl1, Spop, St3gal1, Star, Stat1, Stat2, Stat3, Stk26, Ston1, Stxbp2, Svep1, Syne2, Tacc3, Tbl1xr1, Tcaf1, Tent5c, Tgfbr3, Tiam1, Timp3, Tmem45a, Tmem9,
Tmf1, Tnfsf8, Top2a, Tpst2, Tpx2, Traf7, Tshz1, Tspan4, Tspan5, Uaca, Ube4b, Uhrf1, Unc5c, Usp25, Vcam1, Vps13c, Vps4a, Wt1, Zbp1, Zbtb20, Zc3h11a, Zfp91, Zfp991, Zhx1, Zmat3

Down-regulated or lower (250):
Mid2, Dleu7, Gpc4, Gnpnat1, Them4, Ago1, Chchd10, Smarcd2, Rhbdf2, Tmem18, Loxl2, Crip2, Klf4, Ccn4, Pdgfd, Gprc5a, Eif4g2, Dclre1a, Wnt5a, Bcat1, Lama2, Wipi2, Mier2, Slc25a39, Btbd19,
Plin2, Hmcn1, Smurf1, Cd109, Pdgfc, Gm6166, Col5a3, Kansl1, Col11a1, Gpt2, Isoc1, Col14a1, Krt19, Slc25a25, Syn1, Tnfrsf1b, Kif21b, Ackr3, Plekhg1, Trp53inp1, Hira, Btbd3, Get1, Niban1, Fabp5,
Epha2, Bex3, Rab43, Spata2, Rhob, Dpysl3, Eif4ebp1, Fyn, Got1, Chka, Gars1, Rusc2, Wnt11, Tgfb2, Ric1, Mmp11, Csf1, Serpine1, Siglecg, Acot2, Plxnd1, Rapgef2, Qsox2, Adgrg6, F11r,
Gucy1b1, Fabp4, Col1a1, Wnt9a, 4930486L24Rik, Hspe1, Pcdh18, Asns, Adgra2, Hspg2, Phgdh, Dusp1, Cited2, Rps6ka2, Slc19a2, Clcn3, Fbln5, Ghitm, Uchl1, Zbtb34, Pid1, Ahr, Lmbr1l, Adamts14, Cplx2,
Tlcd5, Pfn2, Pkd1, Wars1, Slc7a1, Slc7a3, Lox, Mims2, Glce, Sec14l1, Lhfpl2, Zc2hc1a, Fam234b, Srpx, Spry1, Pde8b, Cpox, Herpud1, Tsc22d3, Pla2r1, Fat3, Bmf, Hspa5, Lats2, Slc40a1, Gtf2a1,
Iars1, Ccni, Akirin1, Luc7l, Trib3, Serpine2, Cpe, Pvr, Slc27a6, Ero1a, Aldh1l2, Cabp1, Tmbim1, Slc7a5, Dennd6a, Rap2b, Mtmr3, Chfr, Ctsc, Ssr2, Herpud2, Loxl4, Pom121, Furin, Psph,
Scpep1, Plxna1, Cth, Adpgk, Pgpep1, Lrrc8c, Sema3c, Tbpl1, Sat1, Dmd, Masp1, Nox4, Ppt2, Sinhcaf, Rnf11, Adam19, Odc1, Jag1, Ifrd1, Rasgrp3, Plcb4, Camk1d, Mapk6, Sox4, Gtsf1,
Enah, Itga6, Txnip, Cdk8, Inpp5a, Wfs1, Cxadr, Prkx, Fibin, Map6, Ank2, Ppp1r2, Ppic, Mthfd2, Cdkn2b, Epha1, Ajuba, Hdac4, Zyx, Samd4b, Sema3e, Map1b, Rragd, Serpinb6b, Sulf2,
Fzd7, Perp, Atmin, Dusp14, Sesn2, Gdf15, Pxdn, 5031439G07Rik, Psat1, Acly, Slc45a4, Nceh1, Ehd1, Glipr2, Rhobtb3, Tle4, Etnk1, Pdlim1, Rap1b, Cd151, Mtfr1l, Lamc2, Cr1l, Postn, Anxa5,
Ccdc71l, Stc2, Dkk2, Ctla2a, Pag1, 9930111J21Rik1, Btg2, Ccnd2, Ell2, Cdc42se2, Adgra3, Pla2g15, Serpinb9b, Xpot, Map3k11, Pik3cb, Galc, Large1, Kdm6b, Mid1, Hoxa5, Snrpn, Zdhhc18, 9930111J21Rik2

Study: GSE110177
